# PRMT8

Organism: Homo sapiens
Source: Harmonizome dataset LINCS L1000 CMAP CRISPR Knockout Consensus Signatures
Set type: gene perturbation
Association: gene-gene associations by differential expression of gene A following perturbation of gene B
Measurement: gene expression by L1000 assay

protein arginine methyltransferase 8. Arginine methylation is a widespread posttranslational modification mediated by arginine methyltransferases, such as PRMT8. Arginine methylation is involved in a number of cellular processes, including DNA repair, RNA transcription, signal transduction, protein compartmentalization, and possibly protein translation (Lee et al., 2005 [PubMed 16051612]).[supplied by OMIM, Mar 2008] (NCBI Entrez Gene Database, 56341)

Increased expression (250):
GJA1, SST, TM4SF1, CHAC1, KLK5, GNAS, AKR1B10, FABP4, RGCC, SLPI, MMD, FGG, DNAJA3, BTG3, S100A7, INHBB, F2RL1, ANXA3, SSBP2, EMP1, NXN, ARHGAP29, PEG10, CD40, CNN3,
CFD, SPTSSA, STC2, KRT5, CAV2, FABP5, S100A2, SERPINB8, SIRT3, GULP1, COL3A1, TUBB6, CLEC2B, METRN, ARPP19, CYP4B1, GSTM3, SPRY1, NDN, ANXA1, SMARCD3, IGF2BP3, PCK1, ECHDC3, CRCT1,
LRRC17, ID3, TMEM126B, DYNLT1, HAL, MED28, CRABP2, KLK7, MRPL13, HSPA6, ZEB1, TAGLN2, CALML5, ATP6V1D, ARNT2, LAMTOR3, NEAT1, SGCE, HACD3, CAV1, SERPINB2, AKR1C2, CCNG2, MECOM, TFPI,
PXDN, APOB, DNMT3A, COMMD10, PPL, TMEM45A, CNTN1, KLK8, TAF9, GNAI3, LUM, MOB4, LCP1, ALDH1A3, CNBP, PRKAR2B, G0S2, CA2, KRT6B, TNNT1, MRPS16, SFTPB, WASHC4, BCAT1, TRAM1,
PTGER3, CRIP1, GOLM1, CYTH1, PLCXD1, GNG11, USP25, GOLT1B, SPINK5, DEFB1, MRPS28, GAPDH, TIMM9, CST6, MSMO1, PDZD2, FN1, FADS3, MTX2, KRT17, AADAC, PNN, CCND2, BEX4, E2F5,
SPINK1, MYO1B, CREB1, HEBP2, SCEL, PDCD10, DMAC2L, ASPH, OXA1L, DCN, CTSV, PPP1R13B, MPZL2, FBXL12, MRPL18, SLURP1, FOLR1, EIF2S3, ATAD2, EFNA1, COCH, SLBP, ITGA6, APOA1, TM4SF4,
KRT14, EXOC5, KRT15, MNAT1, ATP5PB, GGH, HOPX, FOXG1, FGFR1, ZFHX4, PLAAT3, DSP, PMAIP1, NSA2, CPE, HBP1, EREG, DFFA, EGFL6, ADIPOQ, HSPE1, RALB, RAB1A, ASNS, CRNN,
IDE, UBE2E3, LOXL1, EZR, IDI1, CNIH4, WSB1, FDX1, EAPP, PSMA6, EMCN, PSMA1, SELENOT, GTF2B, RHCG, SNAI2, SULT1C2, ZBTB35, NDUFS4, CTSG, CDA, LYPLA1, DUSP11, DNAJA1, GLOD4,
SCGB2A1, LAMTOR5, XIC, MCM2, CIDEC, ZNF281, TMPRSS4, ARMC1, PDE2A, FSTL1, SPRR1A, SLC38A2, NID1, ATF3, TMEM135, ACTR10, LOX, APOC3, PITX1, KRT23, PLIN1, MARCHF7, CHMP5, RIDA, RHOD,
PPP1R16B, FGA, TFRC, PNOC, CHST15, ARG2, ETS2, SERPINH1, NDUFB6, PRELID3B, KRT13, GPATCH8, BET1, RTN2, TESK1, GSTA1, SMARCA1, MAIP1, YBX3, HSPA4, EIF5, MALL, SPRED2, ZC3H15, MREG

Decreased expression (250):
PROM1, CDC20, TCN1, TFF3, TM9SF3, SYNE1, PTK2, PARM1, PRUNE2, TOX3, MCOLN1, MMP7, LGR5, GPX2, SLC39A8, ZNF274, SORL1, S100A6, NR2F2, TCTA, CDH1, AOC1, SERPINF1, SELENBP1, TMEM176B,
FAR2, PTGS2, LEFTY1, TFF1, ACP5, SLC44A4, CST3, FCER1G, MFHAS1, CEACAM5, IKBKE, QPCT, GOLGA8H, ATP8A1, OLFM4, NFATC3, RNF128, PRKACB, MARCHF3, FCGBP, ALDH1A1, BCL2A1, C3, TRIB2, EPCAM,
UBE2S, RPS4Y1, MAP7, PDHX, HOXC6, FERMT1, NKG7, AMACR, PCSK1, CHGB, GNA14, XPO7, MYCL, FBP1, SFRP1, CXCL12, ASCL1, PRF1, HOXC10, SNCA, GZMB, COPS7A, XYLT1, NDRG2, TRIM8,
RCAN1, ALOX5AP, TGM2, TYROBP, ABHD2, PIP5K1B, JMJD6, LGALS9, CTSW, IL2RG, TENT5A, GATAD2A, CEBPA, ALCAM, FYB1, LIPG, SRC, AK1, IL7R, MMP9, TGFBI, SERPINA1, ZBTB38, LYZ, DIXDC1,
SPINT2, GNAQ, KCND3, NUCKS1, SORBS2, IL6R, FAXDC2, AGR2, CYBA, NOX1, CCL5, TENT5C, SIDT2, SLC46A3, RARRES1, SYNE2, GPNMB, RELB, CREB3L1, PRR5L, NUCB1, APMAP, WWP2, EXPH5, SAP18,
MYO1F, MUC5B, CD4, SQOR, LYN, CCR5, MUC4, HCLS1, SLCO1B3, MUC2, RNF43, SPINK4, DPM3, CXCL14, CTBP2, LPXN, MLEC, ELF5, CD3D, DDX3Y, PER2, MMP12, SLC2A1, ATP10B, CXCL5,
IGFBP4, VCAM1, GALNT6, ATP6V1B2, DNAJC12, ODAM, SRPRA, CD96, KLRK1, ACSL5, SLC26A2, GALC, NFAT5, TMEM176A, RPRD2, GZMK, PCTP, ITK, JUND, TSPAN1, EPS8, STEAP3, SMARCA2, ITGB2, REG3A,
CBX7, CXCL1, PTP4A2, SPAG1, SLC35D1, CCNB2, NLGN4X, EHF, GALNT11, PSME4, ZBTB20, GLIPR1, SLC27A2, COQ8A, PID1, EIF1AY, TSLIG3A, PADI2, CPB1, FAM171A1, CAPNS1, SERPINE2, PTGER4, ADORA3, KHSRP,
SYT1, DAB2, FOXM1, ZBTB18, CD2, TNFAIP3, CLCA1, CPVL, NOTCH2, CD300A, TRIM44, IRS2, LPCAT1, H2AX, LGALS13, BHLHE41, PLA2G7, TXLNA, PTPRN2, KRT20, CD74, SELL, CCR2, ENC1, DYNC1LI2,
CD44, ERBB2, CCND3, ENPP1, RETREG3, E2F2, EPHB2, SLC5A6, RRBP1, MAN1C1, HS3ST1, TIMM22, C9orf78, VOPP1, FRAT2, ATP2C2, MS4A6A, CX3CR1, DEPTOR, SNX11, CD3E, HNRNPUL1, KANK1, EFHD2, PDZD8

Link: https://ncbi.nlm.nih.gov/gene/56341
